Organism: Homo sapiens
Source: Enrichr library LINCS L1000 Chem Pert
Set type: genes differentially expressed after treatment with a drug or compound
Resource: https://clue.io/

Up-regulated or higher (170):
EPB41L1, ACOT9, GSC2, CCND2, CTSS, XK, TCP10L3, ALMS1, ALDH3A1, LDLRAP1, GUCY1B1, AOX1, HOXB8, AP1S2, CCKBR, GUCY1B2, NBR1, NPY, MTMR7, ITGA8, CYP11A1, BTF3P11, PPT1, ITGBL1, NCR3,
C2CD2L, ZNF821, ASPH, GOLGA1, CAPG, KDM6A, ENDOU, AMPH, ARHGAP35, DR1, FAS, EN1, ALDOB, DDX27, CSF2RA, AVP, AP1S1, CA4, ELK1, IPO13, LAMA3, TBC1D1, TBC1D9, C1QB, MELK,
ACOX1, GAL, COPZ2, PAGR1, LDB1, FZD1, PCM1, NPHP4, EPS8L1, WASHC3, SPAG7, ATP6V0A2, BRCA2, PTPRC, DSTNP2, AKAP13, HAB1, TCP11L1, ERBB3, NR4A2, FASTKD5, ADAMTS7, BDH2, FAM182B, HDAC6,
DPT, AKAP9, LARP1, TMEM230, CPNE6, CLOCK, APMAP, PROS1, HDGFL3, HNRNPL, C1QA, EDNRA, CALU, CDC14B, PRDM2, KCNF1, ARHGAP33, TMEM97, ADK, GNA15, CRH, KAT2B, TAF4, CCNA1, HSPH1,
GHR, CDK13, COPS7B, DKFZP434A062, WNT7A, CPOX, COPS8, MT1G, IMPG1, IGHM, TRIM2, AURKA, PTMA, GAR1, RAB3GAP2, ACVRL1, POGLUT2, DICER1, ATP6V0E1, ENPP1, ZNF862, ANGPTL2, APLP1, PRKCQ, DLGAP2,
MEIS3P1, ITGB4, GOLGB1, WSB2, RETREG2, APOE, FBXL6, EI24, BIRC5, SYNRG, ATXN2L, KCNQ2, KLHL26, ASB4, AHCYL2, CASP1, BNC2, STUM, HLA-DRA, TEDC2, CANT1, EPHA3, ANKRA2, PLXNB2, WSB1,
PTPRF, RELB, ARID1A, ZNF83, DST, LAP3, MAP2K2, ANKRD12, PRAMEF11, DTNB, ACVR2B, SEPTIN6, VCAM1, TLL2, HMGXB4, RASA1, CACNA1D, EDA, AKR1C2, INPP5B

Down-regulated or lower (184):
AASDHPPT, ABCF2, ABL2, ACSL5, ACTN4, ACTR2, ACTR5, ACVR1, ADCY2, ADCY3, ADGRE3, ADM, AICDA, AIMP2, AKAP13, AKT3, ALG6, ALMS1, AMD1, ANAPC5, ANKRD1, ANXA11, AP1M2, AP3D1, APC2,
APOC4, APOL1, ARID4A, ARID5B, ATP2A3, ATP6V1D, ATRX, BCLAF1, BCR, BICD2, BLCAP, BLK, BLOC1S1, BLZF1, BOP1, BRD4, BRF2, BUB1, BUB1B, C2CD2, C6orf62, CADM4, CALY, CAMK2G, CAPN1,
CAPZB, CBX3, CCL18, CCL5, CCZ1, CD28, CD52, CD63, CD7, CD74, CDH10, CDK19, CENPE, CETN2, CHD7, CHRNA4, CISD1, CNOT7, COA1, COL10A1, COL11A1, COL6A1, COL8A1, CORIN, CPSF7,
CROCC, CRYZ, CTAG2, CTNND1, CTTN, CYFIP2, CYP1A1, DAXX, DCAF8, DCHS1, DCK, DHRS2, DMAC2L, DNAH17, DOK4, DRAM1, DSCR4, DUSP4, EFHD1, EHMT1, EIF3M, EIF4A1, ELF4, EPHA3, EPRS1,
ERG, ERVMER34-1, ESR1, EYA2, F3, FAIM, FAM13A, FEV, FLRT2, FOXF1, FOXI1, FTSJ1, GAA, GALE, GAPDH, GET1, GH1, GHITM, GJA5, GMIP, GNG11, GOLPH3, GPRASP1, H2BC8, H4C4,
HAX1, HHEX, HHLA1, HLA-DMA, HRC, HROB, HSD17B11, ID4, IGF2R, IL1A, JPT2, KCTD5, KDELR2, KIFBP, KNG1, LDB3, LINC01565, LYRM1, MAPKAPK2, ME2, MNAT1, MTDH, MYL9, NOSIP, NUP133,
OXCT1, PCLAF, PIGB, PLEKHH3, POLD4, PRB1, PSMC4, PSMC6, PTGER4, PTGS1, PTK2B, PTPN1, PVRIG, RECK, RFX5, RGS2, RPA3, RPN1, SH3BP5, SHB, SIRT5, SLC25A46, TALDO1, TANC2, TCERG1,
TMCO1, TMPRSS11D, TMPRSS3, TOP2A, TSPAN3, VPS72, XBP1, ZNF10, ZNF395

Gene set: CPC005 HA1E 24H-vorinostat-10.0
